Organism: Homo sapiens
Source: Harmonizome dataset LINCS L1000 CMAP Chemical Perturbation Consensus Signatures
Set type: small molecule perturbation
Association: gene-small molecule associations by differential expression of gene following small molecule perturbation
Measurement: gene expression by L1000 assay

Increased expression (3):
- TIMP2 (TIMP metallopeptidase inhibitor 2)
- SGCB (sarcoglycan beta)
- DFFB (DNA fragmentation factor subunit beta)

Decreased expression (1):
ISOC1

Set: butenafine
